Organism: Homo sapiens
Source: Harmonizome dataset Tahoe Therapeutics Tahoe 100M Perturbation Atlas
Set type: drug perturbation
Association: gene-drug perturbation associations by differential expression of gene following drug perturbation
Measurement: gene expression by RNA-seq

Increased expression (100):
TPT1, TMSB10, RPS12, LMO7, CD55, RPS8, HSP90AA1, ASPH, MYO1E, MT2A, AREG, RPS6, RPS19, EXT1, FAT1, ONECUT3, RPL9, FTL, RPS3, RPL26, ITGA2, RPS17, RPL37A, B2M, RPLP2,
RPL23, RPL12, RPL31, RPS21, RPS23, EGFR, RPL36, KRT8, RPL34, KLF5, RPS2, S100A9, RPS24, HSP90AB1, USP53, CEACAM5, MT1X, VEGFA, PDLIM5, CYP3A5, S100A10, RPL35A, RPL27, RPS14, RPS27,
ENO2, EPS8, RPL18, PTPRR, RPL14, NFAT5, ISG15, MARCHF3, RPL19, RPS13, RPS11, RPL28, RPL37, PTPRB, RPS27A, RPS4X, RPL36AL, N4BP2L2, GOLGB1, RPL5, UQCRB, RPS29, TMEM45B, AKAP13, MT1E,
DCBLD2, TMSB4X, RPS16, RPL17-C18orf32, KTN1, MCL1, RPS5, B4GALNT3, TFF1, LURAP1L, CALM1, MYL6, S100P, SLC38A2, NR4A2, CRIM1, HSPA8, ZSWIM6, ASTN2, IGFL2, MACF1, RPS10, SMAD2, CD44, RPL32

Decreased expression (100):
ATP1B1 PTMA NPSR1 GPHN SLC12A2 ANXA2 MUC6 AHNAK AGAP1 PABPC1 ALCAM EPCAM HSPA5 TNFRSF10B TNS4 SLC7A11 MUC5AC NALF1 HSPD1 YWHAZ NFIA EZR GMDS ITPR2 MED13L
RHPN2 PIGR BCAT1 MLEC SCD GPRC5A PPP2R2A P4HA1 CANX FAM13A ACACA KDM7A SMARCC1 EEPD1 TFRC FOS RTN4 MYO1D PKP2 NF1 TXNIP COBL TMEM123 PHLDA1 HSD17B12
RAD51B HSP90B1 PDIA3 NCOR1 EHBP1 TMEM135 PUM1 MDM2 FNBP1L MUC17 SETD5 MMP12 FERMT1 PCDHB16 GREB1L AP2B1 FUT8 ACTN4 LDHA SBF2 CALB1 ANXA11 PIK3C2A SENP6 SRPK1
LRBA ANKRD28 SERINC5 KIF13A MSI2 RERE EPHB2 DLG1 MAML2 USP3 MECOM IARS1 FNDC3B H1-0 RNF217 MATR3 TBC1D5 NR6A1 CASK ZNF292 PKP4 SLC35A3 PAN3 BCKDHB PUM2

Set: Clotrimazole_LS 180
Clotrimazole perturbation in LS 180 cell line (Tahoe Therapeutics)
